# AD-37-DF79_10uM

Organism: Homo sapiens
Source: Harmonizome dataset NIBR DRUG-seq U2OS MoA Box Gene Expression Profiles
Set type: drug perturbation
Association: gene-drug perturbation associations by differential expression of gene following drug perturbation
Measurement: gene expression by RNA-seq

Dose=10uM, mGluR4-PAM-1, MGLUR4 positive allosteric modulator targeting GRM4 (Novartis, 46836562)

Increased expression (2):
- SNU13 (small nuclear ribonucleoprotein 13)
- SF3B6 (splicing factor 3b subunit 6)

Decreased expression (40):
UBA52, NDUFB9, POLR2L, JPT1, S100A9, ATP5MF, NDUFB7, MAGOHB, MRPL40, PIGBOS1, BLVRB, MYL12B, MICOS13, LGALS1, RPS9, UBXN2A, ANAPC11, TFDP1, POLR2F, GLMP, RPL28, PHPT1, RPS2, RPS15A, MRPL51,
MZT2B, TUSC2, SSR4, RPS7, TPRG1L, RPS5, SNRPD2, ERGIC3, NAPRT, CLIC1, BCL11B, RPL11, ROMO1, COX7C, DHRS13

Link: https://pubchem.ncbi.nlm.nih.gov/compound/46836562
